Gene set: BRD-K31372389
Species: Homo sapiens
Database: Harmonizome dataset LINCS L1000 CMAP Chemical Perturbation Consensus Signatures
Set type: small molecule perturbation
Association: gene-small molecule associations by differential expression of gene following small molecule perturbation
Measurement: gene expression by L1000 assay

Increased expression (268):
GGA2 SNX13 OLR1 MEPE VEGFA RPL41 SLC11A1 EEF1A1 XRCC6 MAP3K7CL RPL23A DNASE2B RPL37A GNA12 ZDHHC8BP BRINP3 RPS18 MAU2 LPAR2 ANKH CCL7 PEX11A CFL1 KCNMA1 PDE8B
EEF1AKMT3 EN1 ARNT2 PTPRF LMO7 ZNF331 RNF17 CACNA1C SLC30A4 NFATC2IP PLS3 ASB7 NIN SLC26A4 FAT1 MET DEK RGS13 CAMSAP2 ATP13A3 DRG1 YJU2B PTPRK SYCP2 NOTCH2
RBM47 TMEM147-AS1 CD4 AGFG2 POPDC2 ZNF177 OR7A17 TREM1 TMC5 UBASH3A PRSS21 CRTC3 HPSE ASIC3 INSL4 CLEC2D ADI1 CYLC2 FAM186A DYNLT1 KRT32 PDGFC TM4SF4 MACROH2A1 OAZ3
GPM6A STX4 CWH43 GABPA SOX30 GNMT CALCOCO2 TSHR RBM4 LINS1 ZNF112 OLIG2 PLAAT1 SMG7-AS1 PLSCR2 ZNF613 ST13 TSN SOAT1 JOSD1 RPGRIP1L MYO5C SETMAR DDX46 ATAT1
MMP16 ZNF266 P2RY1 CYP4B1 TPTE ZNF471 SDC4 TKTL1 DLX4 RPL10L YBX1 KLHL12 LGSN RUBCNL SMOX CMPK1 FAM131B MATCAP2 OTUD4 CTPS1 HOXB13 PLOD2 PHKA1 PHEX CSF3R
MIR9-1HG BRS3 FGF12 ELK4 ZSCAN31 PDK4 TFRC CRISP2 BMP1 RPL32 EPPIN KPNA1 TNFAIP1 ADAM9 CDK5RAP3 ZNF214 CRYBA2 CT62 ACAN HNRNPA2B1 RNF19A VPS54 CASP9 DAP3 OR10J1
UBE3C CHM ING2 PIWIL1 PLA2G1B CSNK1D PIK3R5 ADAM2 CRCP TBL1X TAF15 CDY1 TUG1 CYP2C19 CDH13 CHCHD2 GRB14 RPE65 LLGL2 USP3 SEMG1 ADAM22 POM121L9P LOC155060 LRRC2
AKAP13 XIAP PAX9 SLC22A3 KIF13A IL11 DGKA NAA50 OR3A1 CPS1 MYO7B RTCB DERA EIF1AX HBE1 RND2 RPS10 C22orf46P GGA1 MOBP SLC29A1 CDON KPNA5 CDC5L CTDSP2
DENND1B SCAPER MAP4K5 KCNIP1 SPEG MSR1 ATP9A OR7A10 TGFBR1 ITFG1 FOXA1 CAMK4 NONO MYH4 DKC1 ARL4A CELSR3 PRND R3HCC1L DNAJC2 NEAT1 CXADR ANKRD7 SF3A1 AICDA
PPP4R3B GDI2 UBE2E1 OS9 ATXN10 TSPAN2 GPD2 RASA2 CEP63 MIOS B3GALT2 LRRC31 PRPF3 TRIM23 CRYGA LIMCH1 GRIA3 MALL UFC1 PFDN2 TMPRSS2 CAMK2N1 ZNF204P RPS24 MARCKSL1
MBTPS1 DENND2B TRPS1 CHMP2B TNFSF8 SNRPD3 PDXK ZFX PES1 JPT2 MRNIP HAPLN1 MINAR1 RABEP1 TCP10L3 AP4E1 CRYBG2 CPA1

Decreased expression (264):
RPS27A, CBFA2T3, GBA3, CXCR4, C11orf21, MADCAM1, FTL, RPS14, FKBP1B, RPS29, EPHA4, FMO1, SLCO4C1, RPS3A, ATP7B, PTGER4, KIF5A, CUBN, RPL37, HOXA5, SPRY2, RPL29, RGS9, ACKR3, F2RL1,
OGDHL, AFF2, OTUB2, NPHS2, PGLYRP4, TYRP1, PTCH1, PSTPIP1, PRKAR2B, RPL28, HPS1, FGF9, P2RY14, MYCL, SOX17, UROS, ERICH1, TRPV2, PTGS1, TUBA1C, FZD4, FMO2, ABHD6, CCN3, CARD8,
TMEM176B, UGT2A3, EMX2, EXTL2, MAPK13, IL33R, RPL6, FAT4, DHRS7B, TMEM176A, GCNT1, GOT1, SLC17A3, ITGA4, SLC35D2, EMCN, FAT2, KCNC3, P3H1, SLC22A2, CHP2, RENBP, TMEM120B, SLC17A9, SEM1,
PHYHIP, PCBD1, SLC6A13, SLC2A9, DNASE1L3, CIT, RNF4, NAT8B, RB1, HTR3A, HEY2, ABCB1, RPS15, GNB1, SLFN12, PTH1R, NRIP2, POU5F1B, MYCN, FGL2, KLF4, GLDC, OLA1, PAMR1, PYCARD,
CYTH4, GFRA3, MCOLN3, MFF, ARHGEF5, SYT2, SPON2, NDUFS8, MT4, AMPH, BHMT2, CD200, PPP1R16B, XPNPEP2, CADM3, THAP4, GPM6B, BEX4, SFRP1, GUCY1A1, IFI27, MNDA, ACSM1, ADGRL2, CDSN,
DEFA6, VDAC1, AOC1, PDZK1, CHN1, CNDP2, HS6ST1, RPL11, ATOX1, MSRA, CH25H, SLC13A1, AASDHPPT, HBBP1, AGAP1, NFE2, FRAS1, FBXW10B, DEFB1, MIR124-1HG, CALCB, GRM4, GFI1B, COX10, GAREM1,
MBOAT2, PREP, SLC22A6, RHO, CALHM2, TRIM48, SLC17A1, PAX2, RNF208, RCBTB1, RIN2, GCA, EFNB2, QTMAN, STAP2, KDELR1, CEACAM21, ASPA, TOP2A, WHRN, ARG1, HAO2, TRAPPC6A, HPSE2, DBP,
COPS7B, TNFSF4, SCAF8, TEK, STMN2, USP14, NDUFA1, GPR50, CNR1, SATB2, GLYAT, PIP4K2A, GOLPH3L, RPS21, WIPI1, FSHB, MYLIP, TUBA8, GUCY1B1, ACVR2B, KRT2, STK25, GIPC2, TINAGL1, LDB2,
SPON1, ZNF536, C1QBP, KCNIP2, SYNE3, RPLP1, GOLIM4, GSK3A, PENK, EGFL6, ARPP21, SPATS2L, RAB32, MINDY2, F2R, DRC11, TEX13B, PRKX, PPP1R7, LAPTM5, CNNM2, HJURP, BUB1, FBLN5, LDAH,
PLA2G4C, MICU2, PAPOLG, STOM, NDUFA10, ATP2B3, REM1, NMT2, APOE, GPR88, CLEC1A, RAB38, CKAP2, A4GALT, BORA, LOC202181, KLK7, PNMA2, ZMYND10, ALOX15, CSH1, PGRMC1, BTN2A3P, DNAH2, ASRGL1,
FLRT3, KRT1, GPR20, RPS13, GPR143, PDE4C, SLIT2, MEOX1, NDUFV1, RHOH, EPHA1, CLDN3, CSF1R, TFAM
